LJP006 A375 24H-canertinib-10
Homo sapiens, Enrichr library LINCS L1000 Chem Pert

Set type: genes differentially expressed after treatment with a drug or compound
Resource: https://clue.io/

Up-regulated or higher (147):
- ACKR3 (atypical chemokine receptor 3)
- ADAMTS1 (ADAM metallopeptidase with thrombospondin type 1 motif 1)
- ADIRF (adipogenesis regulatory factor)
- ADM (adrenomedullin)
- ADRB2 (adrenoceptor beta 2)
- AKAP8L (A-kinase anchoring protein 8 like)
- ASS1 (argininosuccinate synthase 1)
- ATF3 (activating transcription factor 3)
- BAG3 (BAG cochaperone 3)
- BEX4 (brain expressed X-linked 4)
- BHLHE41 (basic helix-loop-helix family member e41)
- BLNK (B cell linker)
- BMP2 (bone morphogenetic protein 2)
- BTG2 (BTG anti-proliferation factor 2)
- C14orf132 (chromosome 14 open reading frame 132)
- CASP10 (caspase 10)
- CCN1 (cellular communication network factor 1)
- CCR2 (C-C motif chemokine receptor 2)
- CD200 (CD200 molecule)
- CDKN1A (cyclin dependent kinase inhibitor 1A)
- CEBPG (CCAAT enhancer binding protein gamma)
- CHAC1 (ChaC glutathione specific gamma-glutamylcyclotransferase 1)
- CHI3L1 (chitinase 3 like 1)
- CITED2 (Cbp/p300 interacting transactivator with ED-rich tail 2)
- CLGN (calmegin)
- CLIC5 (CLIC family member 5)
- CLU (clusterin)
- COXFA4L2 (cytochrome c oxidase hypoxia associated subunit FA4L2)
- CPE (carboxypeptidase E)
- CRABP1 (cellular retinoic acid binding protein 1)
- CRP (C-reactive protein)
- CX3CR1 (C-X3-C motif chemokine receptor 1)
- CXCL10 (C-X-C motif chemokine ligand 10)
- CXCL11 (C-X-C motif chemokine ligand 11)
- CXCL13 (C-X-C motif chemokine ligand 13)
- CXCL9 (C-X-C motif chemokine ligand 9)
- DDIT3 (DNA damage inducible transcript 3)
- DENND1B (DENN domain containing 1B)
- DNAJB1 (DnaJ heat shock protein family (Hsp40) member B1)
- DNAJB2 (DnaJ heat shock protein family (Hsp40) member B2)
- DNAJB4 (DnaJ heat shock protein family (Hsp40) member B4)
- DUSP1 (dual specificity phosphatase 1)
- DUSP8 (dual specificity phosphatase 8)
- DYRK3 (dual specificity tyrosine phosphorylation regulated kinase 3)
- EDN1 (endothelin 1)
- EGR1 (early growth response 1)
- FGL2 (fibrinogen like 2)
- FOLR1 (folate receptor alpha)
- FOS (Fos proto-oncogene, AP-1 transcription factor subunit)
- FOSB (FosB proto-oncogene, AP-1 transcription factor subunit)
- FRY (FRY microtubule binding protein)
- GAB2 (GRB2 associated binding protein 2)
- GADD45A (growth arrest and DNA damage inducible alpha)
- GADD45B (growth arrest and DNA damage inducible beta)
- GAS6 (growth arrest specific 6)
- GCH1 (GTP cyclohydrolase 1)
- GDF15 (growth differentiation factor 15)
- GEM (GTP binding protein overexpressed in skeletal muscle)
- GPX3 (glutathione peroxidase 3)
- H1-2 (H1.2 linker histone, cluster member)
- H2AC6 (H2A clustered histone 6)
- H2BC12 (H2B clustered histone 12)
- H2BC12L (H2B clustered histone 12 like)
- H2BC5 (H2B clustered histone 5)
- H3C10 (H3 clustered histone 10)
- HDAC9 (histone deacetylase 9)
- HERPUD1 (homocysteine inducible ER protein with ubiquitin like domain 1)
- HLA-DQA1 (major histocompatibility complex, class II, DQ alpha 1)
- HLA-DQB1 (major histocompatibility complex, class II, DQ beta 1)
- HMGCS1 (3-hydroxy-3-methylglutaryl-CoA synthase 1)
- HMOX1 (heme oxygenase 1)
- HSPA2 (heat shock protein family A (Hsp70) member 2)
- HSPA6 (heat shock protein family A (Hsp70) member 6)
- HSPB8 (heat shock protein family B (small) member 8)
- HSPH1 (heat shock protein family H (Hsp110) member 1)
- ID1 (inhibitor of DNA binding 1)
- ID2 (inhibitor of DNA binding 2)
- ID3 (inhibitor of DNA binding 3)
- IDO1 (indoleamine 2,3-dioxygenase 1)
- IER2 (immediate early response 2)
- IER5 (immediate early response 5)
- IFI6 (interferon alpha inducible protein 6)
- IFIT3 (interferon induced protein with tetratricopeptide repeats 3)
- IGHD (immunoglobulin heavy constant delta)
- IGHM (immunoglobulin heavy constant mu)
- IGKV1-5 (immunoglobulin kappa variable 1-5)
- IGKV3-20 (immunoglobulin kappa variable 3-20)
- IGKV4-1 (immunoglobulin kappa variable 4-1)
- IL13RA1 (interleukin 13 receptor subunit alpha 1)
- INSIG1 (insulin induced gene 1)
- IRAG2 (inositol 1,4,5-triphosphate receptor associated 2)
- IRF1 (interferon regulatory factor 1)
- IRF7 (interferon regulatory factor 7)
- ISG20 (interferon stimulated exonuclease gene 20)
- JUN (Jun proto-oncogene, AP-1 transcription factor subunit)
- KLF2 (KLF transcription factor 2)
- KLF4 (KLF transcription factor 4)
- KLHL24 (kelch like family member 24)
- LCP1 (lymphocyte cytosolic protein 1)
- LGALS4 (galectin 4)
- LOC100505650
- MAN1A1 (mannosidase alpha class 1A member 1)
- MEF2C (myocyte enhancer factor 2C)
- MFAP5 (microfibril associated protein 5)
- MME (membrane metalloendopeptidase)
- MYO6 (myosin VI)
- MZB1 (marginal zone B and B1 cell specific protein)
- NFIL3 (nuclear factor, interleukin 3 regulated)
- NFKBIA (NFKB inhibitor alpha)
- NR4A1 (nuclear receptor subfamily 4 group A member 1)
- NR4A3 (nuclear receptor subfamily 4 group A member 3)
- NUPR1 (nuclear protein 1, transcriptional regulator)
- P4HTM (prolyl 4-hydroxylase, transmembrane)
- PAPSS2 (3'-phosphoadenosine 5'-phosphosulfate synthase 2)
- PCK1 (phosphoenolpyruvate carboxykinase 1)
- PECAM1 (platelet and endothelial cell adhesion molecule 1)
- PLA2G2A (phospholipase A2 group IIA)
- PLAGL1 (PLAG1 like zinc finger 1)
- PLEKHM1 (pleckstrin homology and RUN domain containing M1)
- PLK2 (polo like kinase 2)
- PLVAP (plasmalemma vesicle associated protein)
- PPP1R15A (protein phosphatase 1 regulatory subunit 15A)
- PTGER4 (prostaglandin E receptor 4)
- PTPRC (protein tyrosine phosphatase receptor type C)
- PTPRO (protein tyrosine phosphatase receptor type O)
- RGS1 (regulator of G protein signaling 1)
- RGS2 (regulator of G protein signaling 2)
- RND3 (Rho family GTPase 3)
- RRAGD (Ras related GTP binding D)
- RSAD2 (radical S-adenosyl methionine domain containing 2)
- RYBP (RING1 and YY1 binding protein)
- SLC38A1 (solute carrier family 38 member 1)
- SP110 (SP110 nuclear body protein)
- SQLE (squalene epoxidase)
- SQSTM1 (sequestosome 1)
- SST (somatostatin)
- TFAP2A (transcription factor AP-2 alpha)
- TMPRSS3 (transmembrane serine protease 3)
- TNFRSF17 (TNF receptor superfamily member 17)
- TRIM36 (tripartite motif containing 36)
- TSC22D3 (TSC22 domain family member 3)
- TUFT1 (tuftelin 1)
- VAV3 (vav guanine nucleotide exchange factor 3)
- XIST (X inactive specific transcript)
- ZFP36 (ZFP36 zinc finger CCCH-type)
- ZNF165 (zinc finger protein 165)
- ZNF91 (zinc finger protein 91)

Down-regulated or lower (100):
KIF20A IGFBP4 LAMA4 RPA3 HLA-DRA TNC ZDHHC6 DUSP4 S100A2 MAD2L1 PHLDA1 TM4SF1 ENC1 LAMC1 HMG20B ACP6 LYPLA1 MELK DKK1 PRKCD NR2F2 HS3ST1 ALDH1A3 PBK CSTA
TMX1 DLGAP5 SPTBN1 PTPRZ1 NES DPYSL2 TFAP2B RACGAP1 CCNA2 POLE2 RRM2 FABP7 TRIB2 TOP2A NRIP1 TUBB PRSS23 NNT CD59 CENPF CSGALNACT1 TCN1 SERPINE2 CXCL8 ATMIN
HLA-DPA1 SERPINA3 NUSAP1 LTF SLC26A2 GABRP CD74 ITGA6 TMX4 RASA1 CDK1 EPHA3 CEACAM6 LAMB1 PSD3 TNS3 TGM2 ARHGDIB WWTR1 TUBB4B HOPX SORD SERPINB3 GINS2 B3GNT1
ERBB3 ILF3 PRKCA SRC FABP5 ACOX2 KLHL9 TACSTD2 RHOA SMAD3 WNT5A PPP3CA CENPE CCND1 CDH2 SUV39H1 HNMT ADO KANK2 COL3A1 AURKA SRPX ANP32E SPARC PLAT
